Organism: Homo sapiens
Source: DSigDB
Evidence: expression signature from Connectivity Map microarrays

Down in MCF7 cells (3):
PPP3R1, THRAP3, ZNF652

Up in MCF7 cells (3):
METTL16 S100A8 RPL31

Down in PC3 cells (2):
SLC16A3 PXN

Up in PC3 cells (11):
- ASPH (aspartate beta-hydroxylase)
- ATXN7L3B (ataxin 7 like 3B)
- DHX9 (DExH-box helicase 9)
- H1-3 (H1.3 linker histone, cluster member)
- HIPK2 (homeodomain interacting protein kinase 2)
- LINC00273 (long independently transcribed non-coding RNA 273)
- MET (MET proto-oncogene, receptor tyrosine kinase)
- NFAT5 (nuclear factor of activated T cells 5)
- SF1 (splicing factor 1)
- SPEN (spen family transcriptional repressor)
- WNK1 (WNK lysine deficient protein kinase 1)

Compound: PHA-00851261E
